Set: PLXND1
Species: Homo sapiens
Database: Harmonizome dataset CM4AI KOLF21J CRISPRi Gene Perturbation Atlas
Description: plexin D1.  (NCBI Entrez Gene Database, 23129)
Set type: gene perturbation
Association: gene-gene perturbation associations by differential expression of gene A following perturbation of gene B
Measurement: gene expression by RNA-seq

Increased expression (201):
OR52I2, PNMA5, KRT20, AZGP1, KCNJ5, FOLR2, RSPO1, GPR26, GPR20, OSGIN1, HES5, SELPLG, PARP3, ZNF503, RXFP2, CD1C, CABP4, EPPIN, SLC35G5, CACNG1, EDDM3B, TRAF3, ISLR2, CD226, NRGN,
ASCL3, NLRP6, KIF19, CHRDL2, EBI3, ALDH8A1, LCN10, UMODL1, ADAT3, GALR3, SPHK1, CHRNA10, SPMIP9, TLDC2, INHBC, CD6, SIX3, CLDN16, SCEL, RCVRN, SRGN, SPRR2A, MYPN, SPATA25, OR51M1,
LTB4R2, GBP6, FAM240C, TMEM270, GARIN6, TEX55, GARIN1A, MSANTD5, STING1, IRAG2, DLK2, SOAT2, CATSPER3, CD79A, OR8D4, ARL5C, PRB2, NKX2-4, IL12RB1, PTTG2, DMBX1, BHLHA9, PNPLA1, GTSF1, UTS2,
GSC, S100P, CCR1, HSPB6, MIP, SPEGNB, SERPINC1, TPPP3, PRM1, NOX1, MOBP, GLOD5, SPATA31E1, CLRN2, ARR3, NYX, KLHL1, SERPINB10, HCRT, DKK4, LCNL1, SLC25A31, RGS11, MOS, GML,
ZC3H12D, CRYBA1, SLC4A1, SLC31A2, FBXO40, GSTA2, PATE4, PPP1R14D, LY9, CTSS, LMOD3, DEFB135, PSG8, GOLGA6A, LYPD5, RBMXL3, ITGAM, SMPD3, WDFY4, TECRL, NUTM2D, THEM5, HTR2A, SLITRK3, PPEF2,
NR5A1, HHIPL2, TAS2R42, NAT16, GOLGA8T, SLC36A3, SDSL, PPP1R3G, PRSS55, GP1BB, ITGBL1, CYSLTR1, ADAM18, FOSB, FCN3, CCNA1, SYCP3, ALDH3B1, GPA33, FOCAD, ATP13A4, CD248, TBC1D22B, LSR, CRIPTO,
TNPO3, SMCR8, TNIP2, TRMT5, IGFBP2, TGFB1I1, MFAP3L, PLET1, BGN, CCER2, FAM161B, SBNO2, GBF1, GALK2, MAPK10, PPFIA2, ASB9, SNED1, RBM15, NUP107, OR4D1, AGMO, HMGXB3, PGBDF, BSND,
PNLIPRP1, PQBP1, CRLS1, MRPL14, POLR3B, MCRS1, TRMT10B, P4HB, AP3S1, EIF4A3, LDLRAP1, MAP4K1, MEGF10, SMN2, LMTK3, MCCC1, NIT1, CKAP5, ANKRD9, TPP2, RAD17, DDX17, ADARB1, GSTZ1, ITPRID1,
GOT1

Decreased expression (120):
OR52E5 HMX2 MPP4 FAM181B FAM186A FXYD2 NFE2 LPA PADI1 TTC36 EIF3CL PRSS51 ZHX1 ZNF324B GYPB XCL1 CNTN6 SAMD15 VCX3B MYOT PRRT4 TFEC ADGRG1 IFIT2 FAM167A
SCG2 NANOS2 ERN2 TTBK1 BAHCC1 UFSP1 EDN3 TMEM255B PPP1R14C NACA2 CXCR6 FIBIN TDRD10 EIF4E1B PSMA4 IPO5 ENO3 VWC2 SIRT4 TMEM101 COL5A1 PNMT ATG4A KIZ TUBB3
NFATC2IP TRIO ESPN TAF11 INTS6 SRP9 HTR2C ZNRF2 TSHZ2 SAC3D1 ATRNL1 RRM2B VCP TRIM62 ITPRIPL2 NMI GDE1 GABRA1 PNMA8B CA1 HEY1 ITGB1BP2 AKAP14 SEC61A1 ULBP3
RSPH1 ACTR3C COIL UBR5 SLC2A10 LRRC17 PARP14 SMG7 ZZEF1 COPS7B HEATR5B SESN1 PWWP3A CDC50A GRM4 DRAM1 MFNG COL6A6 PRH2 CCDC13 RNF170 CEBPZ CYRIA FBXO27 ELAC2
TMEM81 SLC5A5 FMO1 SV2C CAPN11 RHOU RAB2A NUDT7 CKAP2 ATXN10 NELFA TMEM234 NEIL2 HARS2 HELZ2 PGPEP1 STIM2 EEF1AKMT1 FSTL4 CRK
